Organism: Homo sapiens
Source: CM4AI KOLF21J CRISPRi Gene Perturbation Atlas, Harmonizome

Up-regulated genes (194):
ADAP1, FAM81B, CASP4, MED7, MYMK, PTGS1, COL19A1, TNFRSF10C, GOLGA8R, KCNQ3, NPAS4, ATP2B3, GCSAM, TMPRSS13, PRSS33, LYLDT1, WT1, CX3CR1, PRDM7, AQP8, DGKI, RTP1, KHDC3L, SULT1A4, SALL2,
RGS11, HDHD5, PSMB4, SLC10A6, CLEC19A, TMEM235, DYNAP, PDCD1LG2, TF, POU2F3, ABCA8, RASSF10, ABCC4, FOXS1, TGM6, KLF13, TBC1D3L, SLC28A1, CGB5, DHRS9, GALNT5, SHOX2, WFDC1, ADAMTSL5, TNFSF8,
MIP, CARD9, EPN3, DLEC1, ENTHD1, CYP26B1, TAS2R19, SCRT1, SFTA2, PBOV1, CNBD2, LOC114841035, ALX4, TAL2, ALDOB, GLTPD2, KCNK15, TTLL8, PTH, TNR, PGLYRP2, TNFSF15, LRIF1, AQP3, SPI1,
CHRNB3, LHX3, CTRL, SMCO3, FAM240A, SCT, ABHD18, TSSK4, SKOR2, LIPH, PAX3, TPH1, PIWIL1, TFCP2, RAX, PRB4, EPPIN, GABRG2, MRPS30, SLC39A4, SCARF2, PTPRC, LGI1, KRT15, MGAT5B,
TMEM270, MORC1, COL6A1, GPAT3, GOLGA6B, SLC7A4, IGFL3, FZD1, OR51B5, ZNF98, MAGEB1, WFDC2, NACA2, APOA1, H4C15, PCDHGB2, SCN3A, SPATA18, ATG16L2, VCAM1, KCNA7, EGR2, CCDC78, ERVV-1, PRR35,
DYDC1, MSC, STPG3, LY6K, SCP2D1, KLHL6, POF1B, CREB3L3, PRSS57, MZT2A, USP17L7, KRT3, GATA2, TRIM17, BORCS6, NOTUM, SP140L, ZDHHC7, DRD5, MPHOSPH9, NDRG1, FRK, GPR132, S100P, PF4V1,
TNPO3, ERAP2, TECRL, ARHGEF18, OVOL3, PCDHA5, DNAJB13, ITIH6, GJC2, C2orf78, GOLGA6D, PAX7, CXorf65, TPPP, DGKA, ATG4D, CCDC121, GCM2, C17orf107, PCDHGB4, ZNF280D, CSNK2A3, ADGRG2, DNAAF1, MRGBP,
P2RX2, FCMR, ZNF689, MISP, L2HGDH, B3GNT5, CPHXL, RBCK1, ZNF582, P2RY8, VCX3A, OR5A1, MAMDC4, SLC36A3, LRRN4, DRD4, OGG1, OR52P1, CNTN6

Silenced gene: NEMP1
